Organism: Homo sapiens
Source: Enrichr library RummaGEO DrugPerturbations 2025
Set type: genes differentially expressed after treatment with a drug or compound
Resource: https://rummageo.com/

Up-regulated or higher (190):
ABT1, ACVR1B, AGO2, ANKRD52, AP5B1, APH1A, ARHGAP39, ARHGEF10L, ASH2L, ATN1, ATP6V1C2, ATP8B2, AVL9, B4GALNT1, BCAT1, BDH1, BHLHE41, BRF2, BTBD3, C1RL, CBX5, CCNT1, CD81, CDKN1B, CHLSN,
CMTM3, CMTM4, COL6A2, COPS7A, COX19, COXFA4, CREBL2, CRLF1, CRTC3, CSAD, CYP7B1, DBNL, DDR1, DDX23, DDX47, DHX58, DNAAF5, DTNA, DUSP16, EIF2AK1, EIF2S3, EMG1, ENY2, ERC1, ERLIN2,
ETFRF1, FAM120C, FAM174C, FAM20C, FAM237B, FBXL14, FBXO32, FKBP4, FOXJ2, FRS2, FUBP3, GABARAPL1, GAPDH, GET4, GID8, GOLGA8H, GRIK4, GTF3C5, HERC5, HGD, HLA-C, HOXC4, HRNR, ING4, INTS1,
IQCN, ITFG2, JADE2, KANK2, KIAA1191, KLHDC2, KRTAP5-1, LLGL2, LMO3, LRP6, LRRC31, MAGEA12, MAGEA6, MAGOHB, MALSU1, MAP6, MED22, MINDY4, MLF2, MYO10, NAA30, NABP2, NACC1, NELFB, NFATC2,
NKX3-2, NQO1, NSD3, NUDCD3, NUP214, PALLD, PCBP2, PCDH7, PCDHGA2, PCDHGC4, PFDN5, PHB2, PLEKHA1, PLEKHA5, PLEKHF2, PLPBP, POTEI, PPP2R2C, PRKAB1, PRKCSH, PRPF3, PRPF8, PTBP3, PTK2, PTMS,
PTPN6, PTPRF, PUF60, QRFP, RAB11FIP1, RAVER1, RBM11, RBM8A, RECQL, RELN, RHOC, RRAGD, SAP30L, SAYSD1, SLC11A2, SLC12A7, SLC44A2, SLC45A4, SLC8A1, SMARCD1, SMUG1, SPIDR, SRFBP1, SUN1, TACC1,
TBC1D13, TENM2, TIGD5, TM2D2, TMEM170A, TMEM192, TMEM31, TMEM63A, TMEM65, TNFRSF14, TNRC18, TNS2, TOGARAM1, TOR1A, TPI1, TRAPPC9, TSPAN9, TSPO2, TTLL11, TXNRD1, UBE2O, UGT1A1, UGT2B4, USP5, UXT,
VANGL1, WBP11, WDR81, WNK1, WWP2, XRCC6, ZBTB46, ZC3H3, ZER1, ZFTRAF1, ZMYND8, ZNF140, ZNF623, ZNF703, ZYX

Down-regulated or lower (175):
ABI2 ADAMTSL1 AFDN ALDH9A1 AMELX AMER3 ANK3 ANO7 ARID1B ARL4C ARL6IP5 ATG2B ATP5F1A BAZ2B BEND4 BICD2 BMPR2 BPTF CAB39 CACNA2D1 CARD8 CCDC92B CD44 CENPE CEP170
CHGA CHGB CNKSR3 COL13A1 COL7A1 COPS2 CPAMD8 CPLX2 CREB1 CTNND1 DGKD DICER1 DIS3L2 DMXL2 DPP4 DSC3 DST DYNC2H1 DZANK1 EEF1B2 EHBP1 EID1 EIF4E2 EIF5B EML6
EPC2 ESRP2 F2RL1 FAM135A FMN1 FOXA3 FRMD4B FSTL1 GALNT3 GDAP1 GIGYF2 GUCY1A2 GULP1 HNF1B HOXB13 HSPD1 HSPE1 IP6K2 ISCA1 ITGB5 KCNC2 KCNK3 KCTD16 KDM5D LNPK
LRIF1 LRP2 LRRC8B MAP3K20 MBD5 MBNL3 MBOAT7 METAP2 MN1 MRPS9 MTCL1 MYO6 MYRIP NALF1 NBEAL1 NCOA7 NDUFA10 NMNAT2 NPRL3 NR2F1 NRCAM NT5DC2 ONECUT2 OR4Q2 P3H2
PDE3B PIGR PLCB4 PLEKHA3 PLSCR3 PMS1 PNISR PPARA PPFIBP2 PPIG PPP2R5C PRDM1 PROB1 PTAR1 PTGFR PTPN12 R3HDM1 RCOR1 RGS4 RIMS2 SCG3 SDHA SEPTIN11 SGCB SHPRH
SLC25A2 SLC52A3 SMARCA1 SMIM8 SNED1 SNRPN SNURF SP3 SPAG4 SPAM1 SPATS2L SPIN4 SPSB1 SRRM3 STK25 SUFU SULT1C4 SYT4 TANC1 TBX18 TET2 TEX15 TLE1 TLK1 TOP2B
TRIB2 TRNT1 TRPM7 TSPAN6 TTC38 TUBB TWSG1 UBE2E1 UNC79 UNC80 UQCRH USP25 UTRN WDR33 XKR7 ZBTB38 ZC3H14 ZNF100 ZNF146 ZNF254 ZNF292 ZNF518A ZNF792 ZNF814 ZNF91

Set: GSE138939 2 V 3 ENZALUTAMIDE HUMAN
Study: GSE138939
